Set: Autophagic Turnover Nbr1 Colonization GSE124209 1
Species: Mus musculus
Database: Enrichr library RNAseq Automatic GEO Signatures Mouse
Study: GSE124209
Set type: genes differentially expressed between conditions of a GEO RNA-seq study

Up-regulated or higher (250):
Ryk, Zfp872, Selenbp1, Sbspon, Hp, Serpinb10, Ube2e2, Zxdc, Nrtn, Fgfr1, Il1r1, Eif3f, Ddias, Ahcyl, Ly6d, Ephx1, Igfbp4, Ramp1, Apoe, Arl2bp, Kiz, S100g, Plekhf1, Celf2, Ephb3,
Acsl3, Eif2b5, Gulp1, Id3, Paip2, Chd9, Csrp1, Niban1, Crlf1, Cd59a, Rad23b, Siva1, Depp1, Yaf2, Oxr1, Ptms, Agap3, Slc6a6, Esrrg, Stk24, Tprg1l, Map1lc3b, Dmkn, Nox4, Tmem43,
Habp4, Tsc22d3, GM15662, Ei24, Lima1, Ppic, Kctd1, Dcbld1, Tcf3, Ift74, Mecp2, Rnase4, Ociad2, Nop53, Gnai1, Perp, S100a6, Cirbp, Serpinb5, Ajuba, Cpt1a, Ddx52, Pdk4, Sec14l3, Irx3,
Krt15, Mmp14, Robo1, Gclm, Ccdc122, Igfbp7, Rab5a, Hnmt, Commd10, Scgb3a2, Mrpl23, Med9, Emb, Wfdc12, Rabep1, Ptprs, Wdr4, Gpx2, Bcam, Cd2ap, Ccdc88a, Myl12b, Ces1d, Eif1b, Cckar,
Mapk14, Txnip, S100a11, Arhgef9, Phlda3, Rabac1, B3gnt2, Cnot6l, Pgf, Ddit4l, Gpc6, Prr5, Ypel3, Glrx5, Tmem243, Palm, Cirsr, Tsc22d1, Fbxo31, Ager, Marchf2, Itga7, Wrnip1, Eda2r, Ubl3,
Adgrg2, Txndc16, Golim4, Gnpda2, Pdlim5, Polr1c, Mlycd, Palld, Metrn, Gspt1, Cdkn1a, Gja1, Casd1, Smarcc1, Bdnf, Zbed3, Ccn2, Kdm4a, Mipep, Tmem140, Trir, Plekha1, Ndrg3, Ccng1, Rtraf,
Cd200, Add3, Reep3, Pdgfd, Smim12, Poglut3, Crbn, Fyn, Nenf, Fam168b, Npc2, Dbndd2, Tmem115, Fzd3, Pltp, Pitpnm2, Bcl7c, Angptl4, Gsta3, Acvrl1, Ugt1a6a, Aldh1a7, Ngef, Olfml2a, Gng11,
Arrb1, Ca8, Crk, Cst3, Gas1, Trim29, Bag1, Kank2, Coq2, Anxa11, Gas6, Atp1b3, Mreg, Col2a1, Elovl5, Endod1, Postn, Krt5, Il33, Ctxn1, Sgo2a, Akr1b8, Eci2, Fzd1, Atp1b1,
Serpinb6a, Lmo1, Cdkn2b, Snx24, Serpine2, Pttg1ip, Tmem248, Cdkn2c, Calcoco1, Ifi27l2a, Ccn5, Pla2g7, Sfrp1, Snta1, Tpbg, 2310009B15Rik, Klf9, Plxdc2, Itm2b, Timp3, Krt14, Nicn1, Ctf1, Tmt1a, Pink1,
Wdr45, Garnl3, Cyp1b1, Mfn1, Atp1a1, Fxyd6, Cpe, Hdac2, Ubfd1, Prss12, Cdo1, Gstm1, Nek7, Ndfip1, Cav2, Polr2f, Ybx3, Ybx1, Med16, Kcnj15, Napsa, Plod2, Zfp580, Zfand3, Wdr5b

Down-regulated or lower (250):
A4galt, A830018L16Rik, Abhd17c, Acsl1, Adgrf1, Alpl, Angpt1, Ankrd23, Araf, Arhgef10l, Arhgef11, Aspg, Atg12, B4galt1, Bach1, Baiap2l1, BC005537, Bcl2l13, Birc3, Bltp2, C9orf72, Calr, Capn12, Caprin2, Carmil2,
Ccdc137, Ccn1, Ccnl1, Celsr2, Cep350, Cfap91, Chka, Chrdl1, Cish, Cldn4, Cldn7, Clint1, Clk3, Clk4, Cltc, Colec12, Cpsf1, Crispld2, Csf3, Csn2, Cul1, Ddhd1, Ddit3, Dennd2d, Dhx33,
Dnaaf3, Dnajb1, Donson, Duox1, Dusp18, Dvl1, Echdc2, Eif1a, Eif4g1, Elf3, Ell, Emid1, Ep400, Hlf, Epb41l4b, Epcam, Errfi1, Esr1, Esrp2, Etv6, Eya2, Fam185a, Fam20a, Fanci, Fbxo42,
Fem1c, Fes, Gak, Galnt7, Ganab, Glycam1, Gm10277, Gm14137, Gm28557, Gm38392, Gm7694, Gmppa, Gmppb, Hes1, Hk2, Hs6st1, Hsp90aa1, Hsp90b1, Hspa1b, Hspa5, Ier2, Ier3, Ifrd1, Il15ra, Inpp5j,
Insrr, Ints2, Irf2bp2, Ivns1abp, Jmjd6, Kdm4b, Kdm6b, Klf6, Klk7, Kmt2b, Lats1, Lif, Lipe, Lmnb2, Lrp8, Lss, Ltbp3, Maco1, Mafk, Mapk6, Mbnl3, Mcm3ap, Mdc1, Mdm4, Med12,
Metap1d, Mex3b, Mims1, Mmachc, Mthfsd, Mtmr12, Muc20, Nabp1, NAT6, Nbea, Ndor1, Ndst1, Nfkbiz, Nktr, Nlrp9b, Noc3l, Nol6, Nprl2, Nsd2, Nsd3, Nsmf, Odad1, Ogfod1, Ogt, Olah,
Ophn1, Orm1, Osgin1, Ovol1, Pabpc4l, Paf1, Pdzrn3, Pfas, Picalm, Pomgnt1, Pomgnt2, Pou6f1, Ppp1r15a, Prag1, Mbp, Proser2, Ptpn2, Rap1gap, Rasal1, Rassf1, Rbm47, Rfng, Rfx3, Rhbdf2, Rhov,
Rmc1, Rnf144b, Rnf216, Sardh, Sbf1, Scfd1, Sde2, Sec23b, Sec63, Sfxn5, Sh3bp2, Shroom1, Skil, Slc18a1, Slc19a2, Slc2a1, Slc38a3, Slitrk4, Smg5, Xdh, Sox11, Sox14, Sppl2b, Spry2, Srl,
Ssh3, Stambpl1, Stat5b, Syvn1, Taf4b, Tbc1d25, Tcf20, Tent4b, Tgif1, Tmem120b, Tmem170b, Tmem62, Tnf, Tnfsf13, Tnik, Tnk2, Topors, Lcp1, Traf4, Trps1, Tsr1, Ttc41, Tuba1c, Tyro3, Ubald1,
Ubc, Ubr3, Uqcc1, Urb1, Uros, Vps37b, Vps53, Wap, Wdr59, Zbtb3, Zbtb35, Zcchc7, Zfand2a, Zfand5, Zfp202, Zfp263, Zfp280c, Zfp512b, Zfp532, Zfp598, Zfp692, Zfp820, Zfp882, Zfp932, Zkscan14
